Experiment: BATF KD HUMAN GSE50588 CREEDSID GENE 2803 UP
Species: Homo sapiens
Database: ChEA3 benchmark signatures
Content: genes that go up after a single transcription factor is knocked out, knocked down or overexpressed (GEO study)

Genes (288):
ABCA6, ABHD6, ABLIM1, ADAM17, ADD3, ADGRG5, ADORA2B, ALDH18A1, ALDH2, ANKRD34A, ANKRD37, ANTKMT, AOC1, APOBEC3C, ARID5B, ARL5B, ARMC9, ASB16, ASB3, ATOX1, ATP6AP1, ATP6V0D1, ATP6V1D, B3GALNT1, BEND4,
BHLHE41, BIRC6, BMF, CA4, CALR, CAMK1G, CAMP, CAV1, CBLN2, CBX4, CCDC167, CCDC51, CCR6, CD38, CD44, CD48, CD69, CDH2, CDK6, CFD, CHD4, CHORDC1, CHST2, CLC, CPNE3,
CPNE5, CREB3L2, CREBL2, CSK, CXCL10, CYP4V2, DAAM1, DACT1, DCLRE1A, DCTN1, DERL1, DOP1B, DPYSL2, DTX3L, DUSP1, DUSP23, DUSP5, DUSP6, EEF1A2, EFR3A, EGR3, ELP5, EMC7, ENPP2, ENPP4,
EPHB1, ERH, EXTL2, F12, FAABTP, FAM13B, FARP2, FAT1, FBXO34, FBXO6, FCHSD2, FGFR1OP2, FLT3LG, FLVCR2, FOS, FRMD8, FRYL, FUT4, GABARAPL2, GAP43, GAPT, GCDH, GLA, GLIS3, GNAI2,
GOLIM4, GPCPD1, GPR65, GRM8, GRN, GZMH, H2AC25, H2BC4, H2BC5, HEATR5B, HES1, HHEX, HK2, HLA-DOB, HSPA5, IFFO1, IFI35, IFNA2, IFNG, IFT70A, IL17RB, INSIG2, INTS7, IQGAP1, IRF2BPL,
ITPKB, JAZF1, JCHAIN, KCNK3, KDM3A, KDM3B, KDM5B, KHSRP, KLHL13, KLHL2, LAX1, LDHA, LGALS14, LHFPL2, LRRC26, LRRC31, LTB, MAP3K7CL, MAP3K8, MAPKAPK2, MOGS, MPC1, MT1F, MYO1G, MZT1,
NAA38, NCALD, NINJ2, NKIRAS1, NQO1, NR4A2, NRP1, NRSN2, NTAN1, NUDT16L2P, OGT, ORC4, PAK2, PDE4B, PDP2, PECR, PFKFB3, PHF20, PHPT1, PHTF1, PI4K2B, PIP5K1C, PKHD1L1, PLCL1, PMM1,
PNKD, PPP1R16B, PPP2R5A, PPP6R1, PRDM1, PRKDC, PRPF31, PRRG4, PRXL2C, PSMG3, PTCH1, PTGS2, PTPRCAP, PTPRF, R3HDM1, RAB11A, RAB30, RAB37, RASGRP3, RAVER1, RBM47, RGS1, RGS2, RHOU, RINT1,
RNF167, RNGTT, RPL28, RRN3, RRP36, RSU1, S100A10, S100A11, S100A13, S100A4, S1PR4, SCIMP, SELENOW, SELL, SEMA5A, SGK1, SH2D1A, SIK1, SIPA1L3, SLC25A10, SLC25A46, SLC44A2, SLC7A6, SLC8A3, SNAP29,
SND1, SNORD6, SNTB1, SPI1, SRRM2, ST6GALNAC4, ST6GALNAC5, STAG2, STK10, STOM, STRBP, SUMF1, SUPT7L, SUSD1, SYNE2, SYNPO2L, TAF2, TBC1D19, TENT5A, TENT5C, TGIF1, TGM2, TIAM2, TIMD4, TIMP1,
TLNRD1, TMEM140, TMEM43, TNFRSF11A, TNFSF9, TOR1AIP2, TOR3A, TPMT, TPRG1L, TRANK1, TRIB1, TSC22D3, TST, TXNDC9, TXNIP, U2AF1L4, UBASH3B, UBB, UBE2E2, UBE4B, UCHL1, USP5, UVRAG, VCP, VNN2,
VPS37D, WDFY4, WDR89, ZBTB6, ZCRB1, ZDHHC5, ZFHX3, ZFPL1, ZNF16, ZNF331, ZNF385A, ZNF395, ZNF484
